# Phenytoin (sodium)_NCI-H661

Organism: Homo sapiens
Source: Harmonizome dataset Tahoe Therapeutics Tahoe 100M Perturbation Atlas
Set type: drug perturbation
Association: gene-drug perturbation associations by differential expression of gene following drug perturbation
Measurement: gene expression by RNA-seq

Phenytoin (sodium) perturbation in NCI-H661 cell line (Tahoe Therapeutics)

Increased expression (100):
- COL5A2 (collagen type V alpha 2 chain)
- EEF2 (eukaryotic translation elongation factor 2)
- HSPD1 (heat shock protein family D (Hsp60) member 1)
- PEG10 (paternally expressed 10)
- HSP90AB1 (heat shock protein 90 alpha family class B member 1)
- CDH6 (cadherin 6)
- SRRM2 (serine/arginine repetitive matrix 2)
- ENAH (ENAH actin regulator)
- DST (dystonin)
- TSC22D2 (TSC22 domain family member 2)
- PABPC1 (poly(A) binding protein cytoplasmic 1)
- HNRNPA2B1 (heterogeneous nuclear ribonucleoprotein A2/B1)
- ITGAV (integrin subunit alpha V)
- YES1 (YES proto-oncogene 1, Src family tyrosine kinase)
- NCKAP1 (NCK associated protein 1)
- LOC112694756 (uncharaterized LOC112694756)
- HNRNPU (heterogeneous nuclear ribonucleoprotein U)
- RHOH (ras homolog family member H)
- GPC3 (glypican 3)
- RPL3 (ribosomal protein L3)
- COL1A2 (collagen type I alpha 2 chain)
- TPM3 (tropomyosin 3)
- SUPT5H (SPT5 homolog, DSIF elongation factor subunit)
- MYH9 (myosin heavy chain 9)
- ATP5F1B (ATP synthase F1 subunit beta)
- FOXP2 (forkhead box P2)
- SF3B1 (splicing factor 3b subunit 1)
- ZNF292 (zinc finger protein 292)
- POTEF (POTE ankyrin domain family member F)
- KMT2C (lysine methyltransferase 2C)
- USP3 (ubiquitin specific peptidase 3)
- HNRNPA1 (heterogeneous nuclear ribonucleoprotein A1)
- CAMTA1 (calmodulin binding transcription activator 1)
- FUBP1 (far upstream element binding protein 1)
- EEF1A1 (eukaryotic translation elongation factor 1 alpha 1)
- COL11A1 (collagen type XI alpha 1 chain)
- EIF4G1 (eukaryotic translation initiation factor 4 gamma 1)
- TMSB4X (thymosin beta 4 X-linked)
- BCLAF1 (BCL2 associated transcription factor 1)
- ANKRD33B (ankyrin repeat domain 33B)
- MTF2 (metal response element binding transcription factor 2)
- YBX1 (Y-box binding protein 1)
- NONO (non-POU domain containing octamer binding)
- PRRC2A (proline rich coiled-coil 2A)
- LAMC1 (laminin subunit gamma 1)
- EIF4H (eukaryotic translation initiation factor 4H)
- DYRK1A (dual specificity tyrosine phosphorylation regulated kinase 1A)
- SMG1 (SMG1 nonsense mediated mRNA decay associated PI3K related kinase)
- POLR2B (RNA polymerase II subunit B)
- SET (SET nuclear proto-oncogene)
- MACF1 (microtubule actin crosslinking factor 1)
- TM7SF3 (transmembrane 7 superfamily member 3)
- PPP4R1 (protein phosphatase 4 regulatory subunit 1)
- RERE (arginine-glutamic acid dipeptide repeats)
- PRRC2C (proline rich coiled-coil 2C)
- CXADR (CXADR cell adhesion molecule)
- SORBS2 (sorbin and SH3 domain containing 2)
- CENPF (centromere protein F)
- ANXA1 (annexin A1)
- PPP1R12A (protein phosphatase 1 regulatory subunit 12A)
- ZNF608 (zinc finger protein 608)
- DDAH1 (dimethylarginine dimethylaminohydrolase 1)
- PDIA3 (protein disulfide isomerase family A member 3)
- XRCC5 (X-ray repair cross complementing 5)
- MKLN1 (muskelin 1)
- NDUFV2 (NADH:ubiquinone oxidoreductase core subunit V2)
- SFPQ (splicing factor proline and glutamine rich)
- SP3 (Sp3 transcription factor)
- EIF4G2 (eukaryotic translation initiation factor 4 gamma 2)
- FLNA (filamin A)
- CABLES1 (Cdk5 and Abl enzyme substrate 1)
- PDGFC (platelet derived growth factor C)
- VAPA (VAMP associated protein A)
- MED12L (mediator complex subunit 12L)
- SYNCRIP (synaptotagmin binding cytoplasmic RNA interacting protein)
- MAP4K4 (mitogen-activated protein kinase kinase kinase kinase 4)
- DYNC1H1 (dynein cytoplasmic 1 heavy chain 1)
- ACTN4 (actinin alpha 4)
- CSDE1 (cold shock domain containing E1)
- TNRC6A (trinucleotide repeat containing adaptor 6A)
- THBS1 (thrombospondin 1)
- CALR (calreticulin)
- SAMD4B (sterile alpha motif domain containing 4B)
- CALU (calumenin)
- PCBP2 (poly(rC) binding protein 2)
- EIF5AL1 (eukaryotic translation initiation factor 5A like 1)
- FAT1 (FAT atypical cadherin 1)
- DDX5 (DEAD-box helicase 5)
- ADAM9 (ADAM metallopeptidase domain 9)
- DNAJC5 (DnaJ heat shock protein family (Hsp40) member C5)
- ZEB2 (zinc finger E-box binding homeobox 2)
- NFAT5 (nuclear factor of activated T cells 5)
- HNRNPH1 (heterogeneous nuclear ribonucleoprotein H1)
- CDH4 (cadherin 4)
- PUM1 (pumilio RNA binding family member 1)
- HSPA8 (heat shock protein family A (Hsp70) member 8)
- TENM2 (teneurin transmembrane protein 2)
- BAZ2A (bromodomain adjacent to zinc finger domain 2A)
- FAR1 (fatty acyl-CoA reductase 1)
- PPP3CA (protein phosphatase 3 catalytic subunit alpha)

Decreased expression (100):
HSPA5 PTMA GAPDH IMMP2L ERBB4 PCLO CADM2 AHNAK HSP90B1 MDK H1-0 TMSB10 RPL19 VIM CDH10 TPT1 RABGEF1 IGF2BP2 RALGAPA1 CUX1 NIPBL RSF1 GULP1 HMGB1 RAD51B
JMJD1C NHSL1 HSP90AA1 ZFPM2 RPL31 SETD5 RPS8 GPHN CALM2 PHIP RDX ANKRD12 ERC2 RPL35A RPLP1 FN1 SGO2 SBF2 TAX1BP1 ARL6IP1 BBX FTL IARS1 AK1 USP34
AKAP12 TOP2A RPLP0 NDRG1 SIPA1L3 RPL28 CD55 NOP58 RPS25 ZMYND8 NRG1 DCBLD2 KDM2A CRISPLD1 TOX MARCKS NXN IRF2BP2 ARID2 BIRC6 DARS1 TAOK1 RAB2A ARID4B COL3A1
RPS21 MT2A ASPH TAF15 PCDH17 EIF1 ARHGAP5 GOLGA4 SNX6 UMAD1 NCOA3 PCDH7 BPTF UBE2B SMYD3 RPS16 EFNA5 KIAA1958 NSD3 RBMS3 BHLHE40 ZMYM2 N4BP2 YWHAE GBE1
